Organism: Rattus norvegicus
Source: Enrichr library DrugMatrix
Set type: genes differentially expressed in rat or human cells and tissues after a compound
Resource: https://ntp.niehs.nih.gov/drugmatrix/

Up-regulated or higher (287):
Acadvl, Acss2, Acy1, Add3, Adnp, Agrn, Akap17a, Akr1a1, Akr7a3, Amfr, Anapc5, Ankrd13c, Ap2m1, Apoe, Araf, Arhgef12, Arhgef18, Arid2, Arl2bp, Atp2b1, Atp5f1a, Atp5f1c, Atp5f1d, Atp5mc3, Atp5mf,
Atp6v0b, Atrnl1, Bcr, Bend5, Bnip3l, C13h1orf116, C20h6orf136, C5h1orf210, C7h8orf82, Ca2, Cbx6, Ccng1, Cd74, Cdhr5, Cdkn1c, Cela1, Cfl1, Cic, Cisd3, Clcnka, Clk4, Clta, Cope, Cops2, Cops4,
Cops6, Copz1, Cox19, Cox7b, Crat, Cryab, Cryz, Csde1, Ctdsp1, Ctsf, Ctsl, Cul3, Cxxc5, Dalrd3, Dcxr, Ddx24, Decr1, Dhrs11, Diaph1, Dnajc15, Dnlz, Dnpep, Dusp11, Eef1b2, Eef2,
Eif3g, Eif3h, Elovl1, Emc10, Epha8, Etfb, Exosc5, Ezr, Fahd2a, Fam20c, Fbxo9, Fbxw5, Flna, Fmnl3, Fst, Fth1, Fuca1, Fxyd2, Gabarap, Gal, Galnt2, Gars1, Gbe1, Glb1, Glul,
Gng13, Gnmt, Gp2, Gpx3, Grhpr, Grn, Gsta2, Gstp1, Haao, Hadh, Hbs1l, Hcfc1r1, Hexa, Hip1, Hk1, Hmgn1, Ibsp, Igfbp5, Ikzf5, Immt, Inmt, Ip6k1, Irak1, Isyna1, Kank1,
Kcna2, Khk, Krt7, L3mbtl2, Lamtor2, Laptm4b, Larp4b, Ldhb, Lgals3bp, Lhpp, Lman1, Lman2l, LOC690109, Lypla2, Macrod1, Mbd3, Med25, Mfn2, Mif, Mpnd, Mpp1, Mrpl16, Mrpl27, Mrpl28, Mrpl30,
Mrps16, Mrps35, Msl2, Msrb1, Mxd4, Ncoa1, Ndufa3, Ndufa5, Ndufb10, Ndufb5, Ndufb7, Ndufs6, Ndufs7, Nek9, Nfib, Nherf1, Nisch, Nit1, Nlgn2, Nme2, Nomo1, Nop53, Oplah, Os9, Osgin1,
Pacc1, Park7, Pcbp4, Pcolce, Pgcka1, Pitpnb, Pitpnm1, Plbd2, Plcg1, Plpp3, Pnpla2, Popdc2, Ppp1r1a, Ppp1r1b, Ppp2cb, Ppp3ca, Prdx2, Prelid1, Prodh1, Prr13, Psat1, Psenen, Psma4, Psmd4, Psme1,
PTHR1, Ptpn18, Pxmp2, Pyroxd2, Rab17, Rap1gap, Rbbp7, RGD1564906, Rhcg, Rnaset2, Rnf10, Rpl10a, Rpl12, Rpl23, Rpl29, Rpl32, Rps10, Rps11, Rps15, Rps19, Rps20, Rps5, Rps6, Rps8, S100a13,
S100a16, Sars1, Scnm1, Sdf4, Sdhb, Septin4, Sert1, Slc17a5, Slc22a18, Slc25a30, Smad5, Son, Sparc, Spp1, Sptlc1, Stt3b, Sult1a1, Tacr1, Tacstd2, Tagln2, Taldo1, Tarbp2, Tcp1, Tgm2, Tgoln2,
Timm13, Tln1, Tmed9, Tmem147, Tmem204, Tmem38a, Tns1, Tpcn1, Tpt1, Trak1, Trappc1, Tsc22d4, Tsen34, Tubb4b, Tyrobp, Uap1l1, Ube2b, Ube2g2, Ube2z, Ubl3, Umod, Uqcc2, Uqcrh, Urod, Utp3,
Vim, Vps9d1, Wbp1l, Wdfy1, Xpo7, Xylb, Ybx1, Yipf1, Ythdf1, Zeb1, Zfp219, Zfp644

Down-regulated or lower (313):
Abhd14b, Acaa2, Acadm, Acox1, Acsl3, Acsl4, Acsm2, Adi1, Adss2, Auh, Agxt2, Aifm1, Ak3, Amacr, Anp32e, Anxa1, Anxa5, Apcs, Arf4, Arl6, Atad1, Atp1b3, Atp5mc1, Atp5mc2, Atp5pb,
Atp6v1c1, Bkgd, Bola3, Bpnt1, Bri3, Bsg, Bzw1, C17h6orf62-ps1, Calb1, Calm2, Canx, Cbr4, Ccdc47, Ccn2, Cd48, Cd63, Cdc42, Cdc50a, Cdh1, Cept1, Ces1c, Chpt1, Ciapin1, Cisd1, Cltc,
Cltrn, Cmbl, Cmpk1, Cndp1, Cnn3, Col4a5, Comt, Copa, Cox5a, Cpeb4, Cpq, Crtap, Crym, Cs, Csrp1, Cstb, Cth, Ctsc, Ctsh, Cxcl16, Cyb5a, Cycs, Cyp2e1, Cyp4a8, Dcn,
Degs1, Dek, Dhtkd1, Dio1, Dlat, Dnaja2, Dpp4, Dram2, Dstn, Dusp7, Eci3, Egf, Enpep, Epcam, Ephx2, Esd, Etnk1, Fads1, Fahd1, Fbln5, Fbp1, Fbxl5, Fbxw11, Fh, Fmo3,
G0s2, G6pc1, Galnt11, Gatm, Gclc, Gclm, Gdi2, Gfm1, Gk, Gnpnat1, Grpel1, Gstt3, Gucy1b2, Hadhb, Hao2, Herpud1, Hibadh, Higd2a, Hipk1, Hmga2, Hmgb1, Hnmt, Hnrnpf, Hnrnpk, Hprt1,
Hsbp1, Hspe1, Iah1, Id3, Igfbp3, Igsf11, Irf2bpl, Itm2c, Itprid2, Ivns1abp, Kat2b, Kdelr2, Pnp, Lactb2, Lamp1, Lamp2, Lamtor1, Lamtor3, Ldha, LOC103690178, LOC302085, Lrp2, Lrpap1, Luc7l2, Lyz2,
Maf, Mal2, Manba, Map4k3, Marchf6, Mat2b, Mcee, Me1, Mpc1, Mrfap1, Mrpl17, Mrpl53, Msmo1, Mtarc2, Mtch2, Mtm1, Mtmr6, Naxe, Ndel1, Ndfip1, Ndrg1, Nedd4, Nedd8, Nek7, Nfe2l2,
Nid2, Nipsnap1, Nit2, Nlrp6, Npm1, Nrep, Nudt7, Ola1, P4hb, Pah, Papolb, Pawr, Pcbp1, Pccb, Pck1, Pdia3, Pef1, Perp, Pgam1, Pgrmc1, Phb2, Picalm, Plac8, Plau, Plekhb2,
Plpbp, Pnrc1, Pnrc2, Pole4, Polr2g, Ppfibp1, Ppm1b, Ppp1cb, Ppp1cc, Ppp2ca, Ppp2r1b, Prdx1, Prps1, Prpsap2, Psma1, Psmb3, Psph, Pts, Pttg1ip, Puf60, Rab11a, Rab11b, Rab29, Rab3ip, Rab5a,
Ranbp9, Rbis, Rfk, RGD1565157, RGD1565889, Rheb, Rhoa, Rhoc, Rida, Rmnd5a, Rnf5, Rpl39, Rpl6, Rps17, Rraga, RT1-Da, RT1-DMb, S100a4, Sar1b, Sc5d, Sccpdh, Sdcbp, Sdhd, Sec11a, Sec23b,
Selenof, Selenop, Selenow, Septin2, Serp1, Slc16a1, Slc22a5, Slc25a3, Slc25a4, Slc27a2, Slc37a4, Slc38a2, Slc7a9, Slco1a1, Sltm, Smim14, Smim7, Snx2, Snx3, Spag9, Spcs3, Sptbn1, Srsf11, Srsf5, Stradb,
Sub1, Suclg1, Sult1c2a, Swi5, Tbca, Tceal9, Tff3, Thada, Thnsl2, Timm23, Tjp1, Tm9sf2, Tmbim6, Tmed2, Tmed7, Tmem126a, Tmem14c, Tmem256, Tmem50a, Tnc, Tpm4, Tram1, Trir, Tsc22d1, Txn1,
Txndc12, Txnip, Ubqln1, UGT1A6, Uqcrc2, Uso1, Vps29, Wls, Ythdf3, Zfp354a, Zfp36l1, Zfp36l2, Znrf1

Set: Ethacrynic Acid-125 mg/kg in CMC-Rat-Kidney-1d
